Gene list: RHAG
Species: Homo sapiens
Database: Harmonizome dataset LINCS L1000 CMAP CRISPR Knockout Consensus Signatures
Description: Rh-associated glycoprotein. The protein encoded by this gene is erythrocyte-specific and is thought to be part of a membrane channel that transports ammonium and carbon dioxide across the blood cell membrane. The encoded protein appears to interact with Rh blood group antigens and Rh30 polypeptides. Defects in this gene are a cause of regulator type Rh-null hemolytic anemia (RHN), or Rh-deficiency syndrome.[provided by RefSeq, Mar 2009] (NCBI Entrez Gene Database, 6005)
Link: https://ncbi.nlm.nih.gov/gene/6005
Set type: gene perturbation
Association: gene-gene associations by differential expression of gene A following perturbation of gene B
Measurement: gene expression by L1000 assay

Increased expression (249):
GAPDH, DEGS1, NVL, CXCL14, FASN, SPINK1, RAPSN, MECOM, USP7, TOX3, HMGB3, FADS1, PLAT, SQLE, ESR1, SCD, PCK1, PTK2, KIF14, RUFY3, PLOD2, ADGRF5, RNASE1, LGR4, DACH1,
TMT1A, SEPTIN10, TIMP3, HNMT, NHS, LAMP5, PLCB3, SH3BGRL, EPS8, TSPAN12, ATP5ME, CLGN, BCHE, AMBP, DDAH1, GNA11, KLHL23, FAM120A, PIR, C4BPA, BARD1, ELOVL6, EML3, ADIRF, SLC75A1,
SPAG16, REC8, OSBPL8, CCNL2, INSIG1, AKR7A2, HMGN5, TM7SF2, CDH1, CD320, TOM1L1, CNIH4, ARHGEF12, N4BP2L2, PLA1A, FRZB, CDC42EP3, LSS, SMTN, CALD1, DNMT3A, DNMT1, SMC1A, CFH, C2CD5,
CHGA, TPSAB1, IGFBP1, SLC3A1, P4HTM, SKIC2, GAL, CST6, LAPTM4B, PBLD, MMP1, CRLF1, MAN1A2, HMGB1, SLC25A6, NCKAP1, SLIT2, ZDHHC6, PRKAR2B, ALB, ACSL5, SEMA3F, BAD, DCPH1, SDC1,
IDH2, EMP2, ZNF423, PDPK1, ZBTB20, LPCAT1, ACKR3, ARHGAP29, SERPINF1, POLR1D, CDC45, HNRNPA3, NSD2, LPAR1, AGTR1, P4HB, PRPF40A, CRY1, GSE1, FABP1, NINJ2, MATN2, PTGER3, SDC2, GNG10,
AKR7A3, PBX3, IPO9, TJP2, THBS1, CFHR2, CRIP2, NSMF, KLC1, GALNT6, MMD, NANOG, TXLNA, CPS1, PLA2G12A, LBR, NAXD, SEMA6A, BPHL, APIP, PLK1, ZBTB7A, SMYD3, ORM1, CHKB,
SEMA4C, STK25, TUBA1A, RAMP1, ACTL6A, TBCD, REV1, TMEM106C, APOC3, PPIC, ISOC1, PRRC2A, COX8A, FBLN1, HELLS, PANK3, AMIGO2, DHX15, COMP, CCL13, PTP4A2, GBA1LP, LMO2, UGT2B15, KCNK3,
BAG6, ABCC10, LUC7L3, TXNDC9, PHTF2, BMPR1A, PPA2, PTP4A3, TMSB15A, DTYMK, SETBP1, FGL1, MDK, VARS1, TARDBP, SLC20A1, CIT, NPDC1, AURKA, EDRF1, SIDT2, DPP4, AMH, LGR5, HDAC1,
PLN, INSM1, IGFBP5, ACAT2, NR0B2, ROCK1, RPL10, ENPP2, FAAP100, SLC37A4, LOXL2, KCNE4, PCSK6, PTK7, RAP1A, NSL1, PNKP, LOXL1, COL4A5, LDB1, NARF, NOTCH1, LRRC17, ENO2, COL18A1,
HMG20B, ITPR3, CTBP2, LSM7, DDC, ZMIZ1, APPBP2, SDC3, SEPTIN2, ATG4B, TMPO, PRKAR1A, GJB1, RBL2, LMNA, POU5F1P3, STAG2, DVL1, DNAAF5, POU5F1B, POLR3B, VKORC1, SCNN1A, DDX39A

Decreased expression (249):
LTF, CRYAB, FABP7, ATF3, TPD52L1, ANXA1, SPRR3, MYBPC1, TNNC1, KYNU, NIBAN1, PDE4B, MAGEA3, CXCL8, EIF5A, S100A9, S100A7, PADI2, FABP5, KRT13, IKBKE, CNOT4, NRCAM, KRT5, TM4SF1,
TACSTD2, FOSL2, CTSS, KRT19, KRT7, S100A8, CXCL12, S100A10, GNAS, AQP3, S100A11, MCL1, MAL, PLAUR, RELB, PI3, MXRA7, SERPINB2, SLN, MAP7, TADA2A, EGR1, CXCL5, NRN1, SNCA,
IL32, GLOD4, RNF125, PTGER4, DHRS2, BHLHE41, MAGEA12, ABHD4, CA2, KLF4, PRAME, KCNJ16, AREG, NEBL, SELL, GABRP, CEMIP, PRKCH, BMP7, ALDH1A1, DRC9, KPNA4, REEP5, CD59, NKX3-1,
IFRD2, CFD, OPTN, KRT15, RAB11FIP1, PSAP, HACD1, CHPT1, SGK1, EGR2, YME1L1, FXYD5, TPM4, ABLIM1, CDKN1A, RARRES1, PMAIP1, FOSL1, GLUL, SLC2A5, SLPI, ITM2A, CHI3L2, S100P, GPRC5A,
RALB, CX3CR1, DSG3, MAP1LC3B, ETHE1, TRIP6, SVIL, MT1M, MT1F, KRT14, FXYD3, MT1X, CYBB, LAMP3, CST7, ALOX5AP, MAGEA4, TRH, FEZ1, RRAGD, LCN2, SLC2A3, IFI16, RND3, RCAN1,
TRIM29, SERPINB1, DAZAP2, MYOF, FOSB, IRF1, FHL1, IL2RG, TCN1, TRIM16, TFF1, ARK2N, CSGALNACT1, ISG20, SPRR2B, LMCD1, MBD1, TFPI2, SOX10, CREM, PDE8B, PROM1, DOK5, DCLRE1C, TTN,
NAMPT, PERP, MYOT, GABARAPL1, COLGALT2, KLK10, ZEB2, SAT1, JMJD6, CCNA2, KRT6A, POPDC3, TARP, GNA13, HSPA1A, CLDN7, ADM, ID3, GDI2, MYOZ2, CASP2, HBEGF, IL18, DLST, SOD2,
DNAJB2, CARMIL1, ALCAM, FOLR1, GRN, HMOX1, TPK1, OLFML2A, MAGEA1, ASNS, CHEK1, OSTF1, CHMP1B, NR4A2, MMP7, TRAM1, MUC5B, DUSP5, BIK, ADAMTS1, PIP5K1B, GPM6B, TSPAN31, APOBEC3B, TARBP1,
AZGP1, TMPRSS11E, COG5, MYL1, FYB1, DKK1, DNTT, CLIC3, CHEK2, HSPB1, STK17B, RUNX1, CSRP3, P4HA2, MYL6B, GYPC, HOXA1, TPM2, GALNT3, TRMT2B, SPRR1B, SH3GL2, ITK, PRSS16, SLC12A2,
SYNGR3, IL1R2, SERTAD2, CH25H, DNAJB9, NTRK2, SLC15A2, FGF13, POLG2, EEF1AKMT3, SLC18A1, IL6, KLHL41, DLD, SERPINB8, GAP43, HDDC2, MSRB2, IGLL1, RHOBTB3, CTSB, ADA, BAALC, DCHS1
